GSE142210 2 V 1 PANOBINOSTAT HUMAN
Homo sapiens, Enrichr library RummaGEO DrugPerturbations 2025

Study: GSE142210
Set type: genes differentially expressed after treatment with a drug or compound
Resource: https://rummageo.com/

Up-regulated or higher (1269):
A4GALT AAAS AACS AAMP ABCA7 ABCB9 ABCC1 ABHD15 ABL1 ABR ACACA ACBD7 ACLY ACOXL ACSS2 ACVRL1 ADAMTS15 ADAMTS9 ADAR ADCY6 ADD1 ADGRA2 ADGRB2 ADGRG2 ADGRL1
ADGRL2 ADIPOR2 ADISSP ADNP AGAP2 AGAP3 AGFG2 AGO1 AGPAT1 AGPAT3 AHNAK AHNAK2 AHRR AIFM1 AK1 AKT1 AKT2 ALAD ALDH1A3 ALKBH5 ALPK1 ALX4 AMOT ANAPC2 ANKRD40
ANKRD44 ANKRD50 ANKRD52 ANKRD9 ANLN ANP32A AP2A1 AP2A2 AP2B1 AP2M1 APOLD1 AQR ARAP3 ARF3 ARHGAP1 ARHGAP11A ARHGAP17 ARHGAP28 ARHGAP32 ARHGAP35 ARHGAP45 ARHGDIA ARHGEF11 ARHGEF12 ARHGEF25
ARHGEF39 ARL6IP1 ARMC5 ARMC7 ARPIN-AP3S2 ASAP3 ASB13 ASF1B ASPM ASXL1 ASXL2 ATAD2 ATF7IP ATG2A ATG9A ATP1B2 ATP2B4 ATP8B2 ATRN ATXN2 ATXN7L3 ATXN7L3B AUH B3GNT7 B4GALNT4
B4GALT1 B4GALT5 BACE1 BAG6 BAHCC1 BAIAP3 BAMBI BAX BAZ1B BAZ2A BCAM BCAT2 BCKDK BCL2L12 BCL3 BCORL1 BCR BICRAL BIRC6 BLTP2 BMF BRAT1 BRCA1 BRD2 BRD3
BRD3OS BRI3BP BRME1 BRSK2 BRWD3 BTBD2 BTG2 C11orf98 C1QTNF6 C21orf58 C2orf72 C4A C6orf89 C8orf82 CABLES2 CACFD1 CACNA1G CACTIN CALCOCO1 CALM3 CAMK2N2 CAMKK2 CAPN1 CAPN2 CAPRIN1
CARHSP1 CARM1 CARMIL1 CASC3 CASK CASKIN2 CASP2 CASTOR2 CAVIN1 CBL CBLN2 CBX1 CBX2 CBX5 CBX6 CBX7 CCAR2 CCDC106 CCHCR1 CCNB2 CCNF CD59 CDC25B CDC42BPB CDC42EP4
CDCA3 CDCA8 CDK16 CDK18 CDK19 CDK2 CDK2AP1 CDKN1C CDON CELF1 CELSR1 CELSR2 CELSR3 CEND1 CENPB CENPI CEP164 CES1 CES2 CFDP1 CGN CGREF1 CHD3 CHD4 CHD8
CHRM4 CIC CITED4 CKAP5 CLASP1 CLDN4 CLEC16A CMBL CMTM3 CMTM4 CNIH2 CNOT1 CNOT12 CNOT6 CNTROB COL12A1 COL16A1 COL1A1 COL1A2 COL26A1 COL5A1 COL5A2 COL6A1 COL6A3 COLGALT1
COMMD3-BMI1 COQ10A CORIN CORO1A CORO1B COX6B2 CPNE1 CPNE2 CPSF1 CPT1B CRAT CRKL CROCC CROT CS CSK CSNK1D CSNK1G2 CSTPP1 CTBP1 CTC1 CTDSP1 CTDSP2 CTNND1 CTTN
CXXC1 CYB5B CYB5R5 CYBC1 CYFIP1 CYGB CYTH1 DAG1 DAND5 DAPK1 DAXX DCAF11 DCAF7 DCAKD DCPS DCTN1 DCXR DDIT4 DDR1 DDX17 DDX23 DDX39B DDX3X DDX46 DDX6
DEAF1 DENND4B DGAT2 DGCR2 DGKA DGKD DGKQ DGKZ DGLUCY DHDDS DHRS2 DHTKD1 DHX16 DHX8 DIAPH1 DIDO1 DIP2A DIP2B DIP2C DLX3 DLX4 DMPK DNAAF3 DNAJC14 DNAJC5
DNM2 DOCK6 DOP1B DPEP2 DPEP3 DPYSL3 DPYSL4 DPYSL5 DRD2 DTX4 DUS1L DVL2 DYRK1A E2F2 EDC4 EFCAB14 EFHD1 EFNB1 EFNB3 EGLN3 EHBP1L1 EHD2 EHHADH EHMT1 EHMT2
EIF3B EIF4A3 EIF4E2 EIF4EBP2 EIF4G1 ELL3 ELOA EML2 EML3 EML4 EMP2 ENG EP300 EPHB4 EPOP ERC1 ERCC2 ERCC6L ESPL1 EVL EXOC2 EXOC3 EXOC7 EXOSC6 EXTL3
EYA1 FAABTP FAAP100 FADS2 FAM117B FAM168A FAM171A2 FAM20B FAM20C FAM89B FANCC FARP2 FASN FBH1 FBLN7 FBN1 FBN2 FBXL14 FBXL16 FBXL18 FBXL19 FBXO31 FBXW2 FDFT1 FEN1
FGFR3 FGFRL1 FITM2 FLII FLOT2 FN3KRP FNDC10 FOXA1 FOXF2 FOXG1 FOXK2 FOXM1 FOXO1 FOXO4 FOXO6 FOXRED2 FRMD4B FRMD8 FRYL FSTL1 FTCD FUBP3 FURIN FZD4 FZR1
GANC GAPVD1 GATD1 GBA2 GCLC GCN1 GDF11 GDI1 GDPGP1 GFPT2 GIGYF2 GIT1 GIT2 GJC2 GLCCI1 GLYR1 GNA11 GNAI2 GNAS GNB1 GNB2 GNL1 GNPDA1 GPR137 GPR153
GPR161 GPR162 GPRIN1 GRAMD4 GRB2 GRINA GRK2 GSE1 GSK3B GTF2I GTF2IRD1 GTF3C1 GTPBP1 GTPBP6 GTSE1 GUCD1 GYS1 H1-0 H1-2 H2AC11 H2AC6 H2AX H2AZ2 H2BC11 H2BC12
H2BC21 H2BC4 H2BC5 H3-3B H3C7 H4C15 HCN2 HDAC4 HDGF HECTD3 HECTD4 HELZ HERC2 HEXIM1 HIP1 HIP1R HIPK1 HIRA HMGB1 HMGB3 HMGCS1 HMGN2 HNRNPA2B1 HNRNPC HNRNPD
HNRNPK HNRNPM HNRNPUL1 HNRNPUL2 HOOK2 HOXA13 HOXB13 HR HRAS HS6ST1 HSD17B4 ICMT ID4 IFT140 IFT172 IGF1R IGF2 IGFBP4 IGFBP5 IGSF9B IL2RB ILF3 ILRUN IMPA2 IMPDH1
IMPDH2 INAFM2 INCENP INKA2 INSIG1 INTS3 INTS5 IP6K1 IQCE IQGAP1 IQGAP3 IRAK1 IREB2 IRF7 IRF9 ISYNA1 ITGA3 ITGB4 ITPK1 JAK1 JPT1 JPT2 JRK JUP KANK2
KAT2A KAT6A KCNB1 KCND1 KCNH3 KCNN3 KCTD2 KDM1A KDM2B KDM3A KDM3B KDM4A KDM4B KDM5A KHDRBS1 KHSRP KIAA0232 KIAA0930 KIAA1549 KIAA1549L KIAA2013 KIF11 KIF20A KIF22 KIF2C
KIF3B KIF4A KIF5A KIFC1 KLC3 KLF13 KLF9 KLHDC3 KLHL15 KLLN KMT5A KNL1 KPNA2 KPNA6 KREMEN1 LAMA5 LARGE1 LARP1 LDB2 LDHA LEF1 LETM1 LHFPL2 LIMK1 LITAF
LIX1L LLGL1 LLGL2 LMBR1 LMNB1 LMNB2 LNPEP LOC102724560 LOC112694756 LPCAT1 LPCAT3 LRBA LRFN3 LRIG1 LRP5 LRRC14 LRRC45 LRRFIP1 LSM14B LTBP1 LTBP4 LUZP1 LYPLA2 LZTS3 MAD1L1
MADD MAF1 MAGED1 MAGI1 MAML1 MAP2K6 MAP3K11 MAP3K3 MAP4 MAP4K2 MAPK3 MAPK8IP1 MAPK8IP2 MAPKAPK2 MARCHF9 MARCKSL1 MARF1 MARK2 MARK4 MARVELD1 MAST3 MAT2A MAVS MAZ MBD4
MCCC2 MCM3 MCM3AP MCM4 MCM7 MCRS1 MDC1 MECOM MECP2 MED12 MED13L MED16 MED24 MED25 MED29 MEGF8 MEGF9 MEN1 METAP1 MGAT4B MGRN1 MIF4GD MIGA2 MINK1 MKNK2
MLEC MLF2 MLLT1 MLLT6 MLXIP MLXIPL MOB3A MORC2 MOSPD3 MOV10 MPHOSPH9 MPP2 MPRIP MPV17L2 MRTFB MSH6 MSI2 MSRA MTA2 MTCL2 MTHFR MTMR12 MTOR MTRFR MTUS1
MUSK MVP MXD4 MYBL2 MYH10 MYLIP MYLK MYORG MYRF NACAD NACC1 NACC2 NADK NASP NAT10 NAV1 NCALD NCAPD2 NCAPD3 NCAPG2 NCOA3 NCOA5 NCOA6 NCS1 NELFB
NES NEURL1B NF2 NFATC3 NFE2L2 NFIX NFYB NHERF2 NIBAN2 NID1 NINJ1 NKIRAS2 NLGN2 NLRC5 NNT NOC2L NOTCH3 NOVA2 NPEPPS NPHP3 NPPC NPTX1 NR2C2 NR2F1 NRBP1
NRBP2 NREP NSD1 NSD2 NT5DC2 NTNG2 NUCKS1 NUP188 NUP214 NUP85 NUP93 NUSAP1 NXF1 NXPH4 OAZ2 OBSL1 OCEL1 ODF2 OLFML2A OPLAH OPRL1 ORAI2 OSBPL7 OTUB1 OTUD4
OTUD7B P3H4 PABIR2 PABPC1 PACSIN2 PACSIN3 PADI3 PAFAH1B3 PAK4 PALM PAQR8 PARP16 PARP9 PBRM1 PBX1 PBX2 PCBP3 PCDHGC3 PCGF3 PCNX3 PCSK7 PCTP PCYOX1L PCYT2 PDAP1
PDE4A PDE4B PDE7B PDK2 PDK3 PDPK1 PDPR PDS5B PEDS1 PEDS1-UBE2V1 PEG10 PFAS PFKFB2 PFKFB3 PFKL PFN1 PGPEP1 PHF12 PHF13 PHF20 PHF23 PHLDB1 PHLPP1 PHLPP2 PI15
PIANP PIAS3 PIGQ PIK3C2B PIK3R2 PIK3R3 PIMREG PIP4K2B PIP4K2C PIP5K1C PITPNA PITPNM1 PITPNM2 PITRM1 PKD1 PLCB3 PLCD3 PLCG1 PLD2 PLIN3 PLPP1 PLPPR2 PLXNA3 PM20D1 PMEL
PMS2 PNMA1 PNPLA2 PNPO PNRC2 POGZ POLA1 POLE POLGARF POLH POLR1A POLR2A POLR2E POLR3H POM121 POM121C PPARA PPM1F PPM1G PPM1L PPP1CA PPP1R10 PPP1R14B PPP1R9B PPP2R5D
PPP4R1 PPP6R2 PRC1 PREX1 PRICKLE2 PRKAR1A PRKAR2A PRKCA PRKD2 PRKDC PRPF8 PRR13 PRR14L PRR3 PRRC2A PRRC2B PRXL2B PSD3 PSKH1 PTBP1 PTGFRN PTGR3 PTK7 PTMS PTPN11
PTPN18 PTPRA PTTG1 PUM1 PUM2 PURB PWWP3A PXMP4 PYCR3 PYGO2 R3HDM2 RAB11FIP3 RAB17 RAB1B RAB26 RAB31 RAB40B RAB5B RABGAP1 RABL6 RACGAP1 RAD23A RAD54L2 RALGAPA2 RALGDS
RALGPS1 RARG RASL11A RBBP4 RBFOX2 RBM12 RBM14-RBM4 RBM15B RBM23 RCOR1 REEP6 REPIN1 RFLNB RGL2 RGPD1 RGS2 RHOT2 RILPL2 RIMKLB RIMS3 RIPK1 RMND5A RNF10 RNF123 RNF138
RNF145 RNF157 RNF167 RNF187 RNF213 RNF5 RNPEPL1 ROGDI RPRD2 RPS6KA1 RPTOR RTF1 RTL6 RTL8A RTL8B RTL8C RUBCN RUFY1 RXRA S100A10 SACK1D SAFB SALL1 SAMD1 SAP130
SAP30L SAPCD2 SBF1 SBNO1 SCD SCNN1A SCRIB SDC3 SEC14L1 SEC14L5 SEC16A SEC24C SECISBP2L SELENON SELENOP SEMA3F SEMA4B SEMA6A SEMA6B SEMA6C SENP2 SEPTIN8 SEPTIN9 SESTD1 SF3B3
SFPQ SFXN3 SGSM2 SH3BP2 SHISA5 SHISAL1 SHMT1 SIK2 SIN3A SIRT3 SKAP2 SKI SLC10A3 SLC16A3 SLC23A1 SLC25A1 SLC25A10 SLC25A15 SLC25A23 SLC25A35 SLC25A44 SLC29A2 SLC29A4 SLC2A12 SLC2A4RG
SLC35A4 SLC35E2B SLC38A10 SLC39A1 SLC44A2 SLC5A3 SLC6A4 SLC6A8 SLC9A3 SLC9A7 SLX4 SLX4IP SMARCC1 SMARCC2 SMARCD1 SMARCD2 SMC1A SMG6 SMIM10L2B SMTN SMYD4 SNAI1 SNN SNRNP200 SNRNP25
SNTB2 SNX27 SOCS3 SOCS4 SON SORBS3 SORT1 SOS1 SOSTDC1 SOX12 SPAG5 SPAM1 SPATA31H1 SPC24 SPG7 SPHK2 SPPL3 SPRING1 SRCAP SREBF1 SRF SRGAP2 SRGAP2C SRMS SSBP2
SSBP3 SSH2 SSH3 ST6GALNAC6 STAC2 STAT2 STAT3 STK25 STK35 STK36 STK38 STK39 STK4 STMN1 STUB1 STX2 STXBP1 SUDS3 SUFU SUGP2 SUN1 SUN2 SUOX SUPT16H SV2A
SWAP70 SYT7 TACC1 TACC3 TADA3 TAF1 TAF15 TAGLN2 TANC1 TANC2 TAOK1 TAOK2 TAPBP TARS2 TASOR TATDN2 TAX1BP3 TBC1D10B TBC1D13 TBC1D14 TBC1D16 TBC1D24 TBC1D9B TBCD TBCK
TBL3 TBX3 TCAF1 TCF7 TCF7L1 TCF7L2 TCFL5 TDG TEAD2 TELO2 TENM3 TENT5B TERF2 TGIF2 TGOLN2 THBS4 THOP1 THRA THRAP3 TIAM1 TICRR TIGD1 TIGD3 TIMELESS TIPE1
TJP3 TLCD3B TLN1 TM7SF2 TMEM127 TMEM132B TMEM164 TMEM169 TMEM184B TMEM203 TMEM250 TMEM38A TMEM8B TMEM92 TMT1A TNFAIP2 TNFRSF1A TNNC1 TNNT1 TNS2 TNS3 TOB1 TOB2 TOM1L2 TOP1
TOP2A TOP2B TOPORS TP53BP1 TP53I11 TP53INP1 TP53INP2 TPD52L2 TPI1 TPX2 TRA2A TRAF7 TRAFD1 TRAPPC10 TRAPPC9 TRIM14 TRIM25 TRIM28 TRIM41 TRIM66 TRIP12 TRRAP TSC2 TSPAN17 TSPYL1
TTC38 TTF2 TTLL1 TTYH3 TUB TUBB4B TUBGCP4 TUBGCP6 TUG1 TULP3 TUT1 TXNDC5 UAP1L1 UBAC1 UBAP2 UBAP2L UBE2O UBE2R2 UBE2S UBE3B UBL4A UBN1 UBP1 UBQLN4 UBR5
UBTF UBXN7 UHRF1 ULK3 UNC45A UNC5A UNC5C USP13 USP22 USP24 USP25 USP28 USP40 USP7 USP9X UXT VARS1 VASH1 VAV2 VAV3 VEGFB VIPR2 VPS26B VPS53 WBP1L
WDFY2 WDR5 WDR55 WDR6 WDR82 WDR90 WDTC1 WIPF2 WNK1 WRAP53 WRNIP1 XXYLT1 YLPM1 YPEL1 YPEL3 YWHAG ZBTB12 ZBTB4 ZBTB42 ZC3H4 ZCCHC14 ZCCHC24 ZFC3H1 ZHX3 ZMIZ1
ZMYM3 ZMYND10 ZNF217 ZNF286A ZNF318 ZNF385A ZNF395 ZNF488 ZNF512B ZNF514 ZNF629 ZNF646 ZNF652 ZNF664 ZNF687 ZNF740 ZNF862 ZNFX1 ZSWIM8

Down-regulated or lower (1290):
AARS1, ABCA13, ABCB6, ABCE1, ABCG1, ABCG2, ABHD10, ABHD3, ABHD4, ABHD5, ABL2, ABLIM3, ABTB2, ACAP2, ACBD3, ACKR3, ACOT13, ACSL6, ACTBL2, ACTG1, ACTG2, ACTN1, ADAM17, ADAMTS1, ADAMTS16,
ADGRE1, ADM, ADORA2B, ADPRM, ADRB2, AEN, AFAP1L1, AGA, AHSA1, AIG1, AJUBA, AK3, AK6, AKAP9, AKR1B1, AKR1B10, ALAS1, ALCAM, ALG12, ALG2, ALKBH2, ALKBH8, ALPK2, AMIGO2, AMOTL2,
AMPH, ANGPTL4, ANKRD1, ANO10, ANTXR2, ANXA1, ANXA2, ANXA6, AP1S2, AP4B1, APLP2, APOL2, APP, AQP11, ARF4, ARFGEF3, ARHGAP12, ARHGAP29, ARHGAP42, ARHGEF2, ARHGEF28, ARL5B, ARL6IP5, ARL8B, ARMCX3,
ARMH4, ARRDC4, ASAH2B, ASB5, ASCC2, ASNS, ATAD1, ATF3, ATF4, ATG101, ATG12, ATL1, ATP1A4, ATP1B1, ATP2B1, ATP2C1, ATP6AP2, ATP6V0A1, ATP6V0A2, ATP6V0B, ATP6V0D2, ATP6V1B2, ATP8B1, ATXN1, AVL9,
AZGP1, AZIN1, AZIN2, B2M, B3GNT2, B4GALT4, BCAP29, BCAS2, BCAT1, BCL10, BCL11B, BCL2L1, BCL2L13, BDNF, BET1, BEX2, BICC1, BID, BIRC2, BIRC3, BLCAP, BLOC1S2, BLZF1, BMAL2, BMERB1,
BNIP1, BOD1, BPGM, BRF2, BRIP1, BRIX1, BTF3L4, BTN2A2, BUD31, C11orf68, C1D, C1GALT1, C1orf52, C3, C3orf52, CADM1, CALB2, CALD1, CALHM5, CALR, CALU, CANX, CAP1, CARS1, CASP4,
CAV2, CBLL1, CBR3, CCDC112, CCDC126, CCDC186, CCDC3, CCDC47, CCDC71L, CCL20, CCN2, CCNB1IP1, CCNC, CCND1, CCND3, CCNH, CCPG1, CCT6A, CD164, CD24, CD274, CD44, CD47, CD70, CDC14A,
CDC42EP2, CDC42EP3, CDH11, CDH2, CDK7, CDKN2AIP, CDKN2B, CDR2, CEBPG, CEMIP, CERS6, CFH, CGRRF1, CHAC1, CHIC2, CHML, CHMP2B, CHORDC1, CISD2, CLCC1, CLCN3, CLDN1, CLEC1B, CLIC1, CLIC4,
CLINT1, CLN5, CLU, CMTR2, CNIH1, CNIH3, CNN3, COG5, COL8A1, COMMD3-BMI1, COPB1, COPS2, COPS3, COTL1, COX11, COX19, COX6A1, COX6C, CPA4, CPQ, CREG1, CRELD2, CREM, CRIM1, CRISPLD2,
CSGALNACT2, CSNK1A1, CSNK1G3, CSRNP1, CSRP1, CST1, CTBP2, CTBS, CTNNAL1, CTSB, CTSD, CTSH, CTSL, CWC27, CXCL12, CXCL8, CYB5R1, CYB5R4, CYCS, CYP4F11, CYP51A1, CYSTM1, CYTL1, DAB2, DAD1,
DAGLB, DAPK2, DBT, DCAF13, DCBLD1, DDAH1, DDIT3, DDOST, DDR2, DDRGK1, DDTL, DDX60L, DEK, DEPP1, DERL2, DGKG, DHRS7, DHX34, DKK1, DLC1, DLGAP3, DMD, DMTF1, DNAJA1, DNAJB1,
DNAJB11, DNAJB14, DNAJB4, DNAJB6, DNAJB9, DNAJC1, DNAJC2, DNAJC3, DNAJC6, DNER, DOK7, DPH5, DRC10, DRC9, DSTN, DUSP11, DUSP12, DUSP14, DUSP4, DUSP5, DUSP6, DYM, DYNC1LI1, DYNLT3, EARS2,
ECM1, ECSIT, EDIL3, EDN1, EFEMP1, EFL1, EGF, EGFR, EGR1, EHD4, EID3, EIF1, EIF1AX, EIF2A, EIF2AK3, EIF2S2, EIF3D, EIF3F, EIF3M, EIF4E, EIF5, ELOC, ELOF1, ELOVL4, ELOVL5,
ELOVL7, EMC3, EMP1, ENAH, ENC1, ENPP2, ENTPD7, EPDR1, EPHA2, EPHX1, EPS8, ERAP1, ERO1B, ERP44, ERRFI1, ETNK1, ETS2, ETV1, ETV4, ETV5, EVA1A, EVI2B, EXOC5, EXT1, F2RL2,
F3, FAF2, FAM107B, FAM171B, FAM219A, FAM241B, FAM3C, FARSB, FBXO16, FBXO30, FBXO32, FERMT2, FERRY3, FGF13, FHL2, FILIP1L, FKBP1A, FLT1, FNDC3A, FOS, FOSL1, FRMD6, FRRS1, FSCN1, FTH1,
FTL, FUBP1, FUS, G0S2, GABARAPL1, GADD45A, GADD45B, GALNT1, GALNT18, GARRE1, GARS1, GATAD1, GBP1, GBP2, GCC2, GCH1, GCLM, GDAP2, GDF15, GFPT1, GGT7, GJA1, GLB1, GLIPR1, GLIS3,
GLMN, GLRB, GLRX3, GLS2, GMFB, GMNN, GNA13, GNG12, GNL2, GNL3, GNPDA2, GNPNAT1, GOLGA7B, GOLT1A, GOLT1B, GOPC, GORAB, GORASP2, GOSR2, GPAM, GPATCH2, GPHRA, GPNMB, GPR108, GPR180,
GPR39, GPRC5A, GPRC5B, GPX3, GPX8, GRAMD2B, GRIK5, GSKIP, GSR, GSTM2, GSTM3, GSTM4, GSTP1, GTF2H1, GTF2H2, GTPBP10, GULP1, HBEGF, HCCS, HDAC9, HDLBP, HEATR5A, HEBP1, HECW1, HERPUD1,
HEXA, HEXB, HINT3, HKDC1, HLA-A, HLA-B, HLA-C, HLA-DPA1, HLA-DRA, HLA-DRB1, HLA-DRB3, HLA-DRB5, HLA-E, HLA-F, HM13, HMGA1, HMGA2, HMOX1, HPS5, HSD17B12, HSP90AA1, HSP90B1, HSPA13, HSPA4L, HSPA5,
HSPA8, HSPA9, HSPB8, HSPH1, HYCC1, HYOU1, IBTK, IER2, IER3, IFI44, IFI6, IFNGR1, IFRD1, IFT20, IGFBP3, IGFBP7, IKBIP, IL12A, IL15RA, IL18, IL1RAP, IL20RB, IL21R, IL27RA, IL31RA,
IL32, IL6, IL7R, IMPA1, ING3, INHBA, INPP4B, IQCB1, IRAK2, IRF1, ITGA1, ITGA2, ITGAV, ITGAX, ITGB3, ITM2B, ITM2C, JAG1, JDP2, JUN, KCMF1, KCNG1, KDM1B, KITLG, KIZ,
KLF10, KLF5, KLF6, KLHL4, KLHL7, KRT34, KRT80, KRT81, KRTAP1-5, KRTAP2-3, KTN1, LACTB, LAMB3, LAMP2, LAPTM4B, LARP1B, LARP6, LAYN, LDAF1, LDLRAD3, LGALS3, LGALS8, LGALS9C, LGMN, LHFPL6,
LIF, LIFR, LIMS1, LMAN1, LMBRD1, LMBRD2, LMCD1, LMO7, LNPK, LOC102724023, LOX, LPAR1, LPCAT2, LPIN2, LRP12, LRPAP1, LRPPRC, LRRC8C, LRRC8D, LRRFIP2, LSG1, LTAP1, LUM, LURAP1L, LY96,
LYPD1, LYPD6, LYPD6B, LYPLA1, LYRM1, LYSMD3, MACO1, MAFF, MAGT1, MAN1A2, MANF, MAP3K14, MAPK8, MARCKS, MATN2, MATN3, MBNL2, MCF2L, MCFD2, MCL1, MCOLN2, MCOLN3, MCTP1, MDFIC, MED10,
MED8, METAP2, MFGE8, MFSD2A, MGAT4A, MGST1, MGST3, MIA3, MITF, MKRN2, MMADHC, MMP1, MOAP1, MOCS2, MOSPD1, MPHOSPH10, MPLKIP, MPP7, MPZ, MPZL1, MRPL10, MRPL13, MRPL15, MRPL21, MRPL32,
MRPL52, MRPS24, MRPS30, MRPS35, MSANTD3, MSTO1, MT1X, MT2A, MTAP, MTDH, MTHFD2, MTHFD2L, MYC, MYCBP2, MYDGF, MYL12A, MYL12B, MYO5B, NAA50, NABP1, NAMPT, NANS, NARS1, NAT8, NAT9,
NCEH1, NDFIP1, NDFIP2, NDUFAB1, NDUFB9, NECTIN3, NEDD4L, NEDD9, NEIL3, NFASC, NFE2L3, NFKB2, NFKBIE, NFKBIZ, NGF, NIBAN1, NIFK, NIP7, NIT2, NKIRAS1, NKX1-2, NLN, NMD3, NOB1, NOC3L,
NOCT, NOLC1, NOMO1, NOP53, NOP56, NPC2, NPM1, NQO1, NR1D2, NRG1, NSMCE3, NT5C2, NT5C3A, NT5E, NUCB2, NUDT21, NUPR1, NUS1, NXN, OAS1, OAT, OCIAD1, ODR4, OGFRL1, OLA1,
OLIG2, OLR1, OPN3, OPTN, OSBPL10, OSBPL3, OSER1, OSGIN1, OSGIN2, OSMR, OSTC, OSTM1, OXA1L, P3H2, P4HA2, P4HB, PACC1, PAG1, PAK1IP1, PALLD, PALM2AKAP2, PALS1, PAQR3, PARD3, PARM1,
PARP12, PARP8, PAWR, PCDH7, PCDHB11, PCGF5, PCLAF, PCLO, PCNX4, PDGFC, PDIA3, PDIA4, PDIA6, PDLIM5, PDRG1, PEA15, PEPD, PERP, PFDN2, PGM2, PGM2L1, PGM3, PGRMC1, PHC2, PHF5A,
PHLDA1, PHLDA2, PHLDB2, PHTF1, PHTF2, PID1, PIGK, PINX1, PIP4P2, PISD, PITHD1, PKP2, PLA2G4A, PLA2G4C, PLAAT4, PLAT, PLAU, PLAUR, PLCXD2, PLEKHA3, PLK2, PLK3, PLOD1, PLOD2, PLPP3,
PLPP4, PLPP5, PLPPR4, PLRG1, PLS1, PMAIP1, PMPCB, PNPLA8, POLE4, POLR1D, POLR1E, POLR1F, POLR2M, POLR3C, POLR3D, POLR3E, POLR3G, POPDC3, POTEF, PPIB, PPIF, PPM1H, PPME1, PPP1R15A, PPP1R2,
PPP2R2B, PPP3CA, PPY, PRCP, PRELID3B, PREPL, PRKAB2, PRKACB, PRKAR2B, PRNP, PROCR, PRRC1, PSAT1, PSEN1, PSG4, PSMA7, PSMC2, PSMC4, PSMC6, PSMD14, PTDSS1, PTGER4, PTGFR, PTGR1, PTP4A2,
PTPRR, PTRH2, PTTG1IP, PTX3, PVR, PXDC1, PXK, PYGL, QSOX1, RAB13, RAB27B, RAB2A, RAB32, RAB39B, RAB3B, RAB3IP, RAB5IF, RAB7B, RAI1, RAI14, RALA, RALGPS2, RALY, RAP2C, RASSF8,
RBM18, RCAN1, RCL1, RCN1, RELB, RFK, RFPL4A, RFTN1, RGS10, RGS17, RGS3, RHBDD2, RHBDD3, RHEB, RIC1, RIGI, RINT1, RIOK2, RIOK3, RIPK2, RITA1, RLIG1, RMP24, RNASEH2A, RND3,
RNF11, RNF13, RNF138, RNF14, RNF144B, RNF7, RORA, RPAP3, RPE, RPF2, RPL15, RPL17-C18orf32, RPL18A, RPL19, RPL22, RPL26, RPL27, RPL27A, RPL30, RPL31, RPL32, RPL34, RPL35A, RPL36, RPL36A,
RPL37, RPL39, RPL41, RPLP1, RPN1, RPN2, RPS13, RPS15A, RPS16, RPS21, RPS23, RPS24, RPS27, RPS27L, RPS28, RPS29, RPS6, RPS7, RPS8, RRAD, RRAS2, RSL1D1, RSL24D1, RSU1, RTCA,
RTN3, RTN4, RUNX1, SAA2, SAMD4A, SARAF, SARS1, SC5D, SCARB2, SCCPDH, SCG2, SCN9A, SCOC, SCPEP1, SDC2, SDC4, SDF2L1, SEC11C, SEC14L2, SEC14L3, SEC22B, SEC61A1, SEC62, SEC63, SEL1L,
SEL1L3, SELENOI, SELENOK, SELENOS, SEMA3A, SEMA3C, SEMA7A, SERINC1, SERINC3, SERP1, SERPINB2, SERPINB8, SERPINE1, SERPINE2, SFTPA2, SGK1, SGK3, SGMS1, SGMS2, SGPL1, SGPP1, SGTB, SH3BGRL, SH3BGRL2, SHB,
SIL1, SKIC3, SKIL, SLC10A7, SLC12A4, SLC14A1, SLC16A1, SLC16A14, SLC16A9, SLC1A1, SLC1A5, SLC20A1, SLC20A2, SLC22A17, SLC22A4, SLC25A21, SLC25A32, SLC25A38, SLC25A46, SLC2A1, SLC2A3, SLC30A1, SLC30A6, SLC30A7, SLC31A2,
SLC33A1, SLC35A2, SLC35A3, SLC35B1, SLC35E4, SLC35F2, SLC37A3, SLC38A1, SLC38A2, SLC38A3, SLC38A9, SLC39A14, SLC39A6, SLC3A2, SLC41A2, SLC46A3, SLC7A11, SLC9A9, SLCO2B1, SLFN12, SLFN5, SLPI, SLTM, SLX9, SMAD5,
SMAD7, SMAP1, SMIM13, SMIM15, SMIM29, SMPDL3B, SMURF2, SNAI2, SNRPB2, SNW1, SNX14, SNX18, SNX24, SOAT1, SOCS4, SOD2, SP100, SP140L, SPCS3, SPIN4, SPRED1, SPRY2, SPRY4, SPTLC1, SPTY2D1,
SPX, SQOR, SQSTM1, SRFBP1, SRGN, SRP9, SRPRB, SRPX, SRPX2, SRXN1, SSR1, SSR2, SSR3, ST3GAL4, STAM2, STAMBPL1, STARD4, STAT1, STC2, STEAP1, STING1, STK17A, STK17B, STK32B, STK38L,
STT3B, STYK1, SUCO, SUMF2, SURF4, SYDE2, SYP, SYPL1, SYS1, SYT14, TACR1, TAF1D, TAF9, TARS1, TATDN1, TAX1BP1, TBC1D10A, TBC1D15, TBC1D19, TBC1D23, TBL1XR1, TBXAS1, TCEA1, TENT5C, TFAP2C,
TFB1M, TFB2M, TFG, TFPI2, TGFB2, TGFBR1, TGFBR2, TGIF1, THBS1, THG1L, THOC5, THSD1, TIMM10B, TIMM23B, TIMP3, TINAGL1, TLR4, TM4SF1, TM9SF3, TMA16, TMCO1, TMED10, TMED3, TMED5, TMED7,
TMED9, TMEM101, TMEM106B, TMEM138, TMEM14C, TMEM156, TMEM161A, TMEM167A, TMEM167B, TMEM182, TMEM205, TMEM208, TMEM209, TMEM243, TMEM263, TMEM33, TMEM35B, TMEM38B, TMEM39A, TMEM41B, TMEM45A, TMEM47, TMEM50A, TMEM59, TMEM87A,
TMEM87B, TMOD1, TMSB4X, TMT1B, TMTC1, TMX1, TMX3, TNFAIP3, TNFRSF12A, TNFRSF9, TNFSF9, TNIP1, TNIP3, TNPO1, TOM1, TOMM7, TOMM70, TOX4, TPBG, TPD52, TPM1, TPM2, TPMT, TPST2, TPT1,
TRA2B, TRAM1, TRIB1, TRIB3, TRIM16, TRIM2, TRIM38, TRIM5, TRIP6, TRUB1, TSC22D1, TSEN15, TSLP, TSPAN13, TSPAN5, TSPAN9, TTC8, TTLL7, TUBA4A, TUBB2A, TUBB6, TUFT1, TUSC3, TWF1, TXN2,
TXNDC11, TXNDC9, TXNL1, TXNL4B, TXNRD1, UAP1, UBASH3B, UBB, UBC, UBE2B, UBE2D1, UBE2E1, UBE2E2, UBE2J1, UBL3, UBQLN1, UBXN4, UCHL1, UCP2, UFD1, UFM1, UGCG, UGP2, ULBP1, ULBP2,
UPP1, UQCRQ, USO1, USP15, USP21, USP33, USP53, UTP25, UTP4, UXS1, VASN, VAT1L, VCAM1, VCL, VDAC2, VEZT, VGF, VMP1, VPS37A, VSIG2, VSIR, WARS1, WDR1, WDR3, WDR36,
WDR43, WLS, WWC2, XBP1, XRN2, YAE1, YAF2, YARS1, YARS2, YIPF4, YIPF5, YPEL5, YRDC, ZBTB21, ZBTB6, ZC2HC1A, ZC3H12C, ZC3H14, ZC3H15, ZCCHC7, ZCCHC9, ZDHHC2, ZDHHC6, ZDHHC9, ZEB1,
ZFAND2A, ZFAND5, ZMPSTE24, ZNF207, ZNF277, ZNF354A, ZNF473, ZNF593, ZNF622, ZNF699, ZNF778, ZPR1, ZRANB1, ZRANB2, ZSCAN18
